Organism: Homo sapiens
Source: Harmonizome dataset LINCS L1000 CMAP CRISPR Knockout Consensus Signatures
Set type: gene perturbation
Association: gene-gene associations by differential expression of gene A following perturbation of gene B
Measurement: gene expression by L1000 assay

Increased expression (250):
LTF S100A8 CHI3L1 NIBAN1 GNAS S100A9 H1-0 ALOX5 TIMM9 TSPYL5 CYP1B1 LYZ FAM171A1 MB CDS1 CSTA PCP4 ARID4A PLBD1 PRKAR2B MLF1 HLA-DQA1 TMEM158 ANXA3 SLC5A6
NPY SOX11 ASNS H2AX CD52 EFNB2 CPVL CHI3L2 CLEC7A BASP1 S100P ARMCX1 CSRP3 TACSTD2 NMU PRMT1 S100A14 MS4A6A MDK PRSS8 ARPP19 IFITM3 CST3 ARHGEF12 SLC25A14
MANSC1 CNTN1 RAD23B CLGN CETN2 SERPINF1 GABRP MMP9 MYBPC1 REEP1 LST1 ZNF91 FCN1 NEBL ADAMDEC1 MNDA MSMO1 PLD3 LMO3 COL4A5 CD2 PEG3 MEIS2 CCNB1IP1 PPM1H
DHCR7 KRT19 SERPINB8 AIF1 C5AR1 FHIT RARRES1 TMSB15A HBD SLC15A2 RPS4Y1 SYNGR3 MS4A4A SELL IFT46 YME1L1 EFHC2 ENC1 TBC1D9 CD163 IDH2 TRPS1 AMPD3 LCN2 ALOX15B
UBL3 PIK3R1 CKAP4 CDC20 MOXD1 CD59 GUCY1B1 DNAJC9 F13A1 GTPBP8 PKIG ANO10 SERHL2 CD48 NR1D2 RLIG1 NR2F2 ACTN2 ME1 COCH GYPC NME5 ACTN1 NCF2 SETMAR
NKX3-1 SVIL PPP3CB NUSAP1 RNASE6 RDX HACD1 PTK2 CTSH FPGS FABP7 HMBS DCN COPS4 LGALS1 MSMB CEP15 ZNF652 CTBS PPP2R3C MRPS28 SCARB2 MBOAT2 GNAO1 SSX2IP
SGMS1 VSIG4 PITX1 TNNT1 SIDT1 PSAP CD300A CNIH1 TCEAL1 EXPH5 H2AC25 FPR1 NUCKS1 KLHDC3 BBOF1 RAB13 STK39 SELENBP1 IDI1 SOD2 TMEM254 ORC4 LRRC23 GRIA2 BLVRB
THOC7 STAM FGL2 ARRB2 EVI2A UGP2 E2F6 LRIG1 TARP C1orf54 CYBB APOBEC3B HSD11B1 CDC42 CD99 CXCL12 NME4 TMEM231 FGF13 SPA17 ROBO1 RNASE1 YBX3 MAD2L1 GALNT3
SCGB1A1 MCM6 SLC31A1 PRKCB DLK1 DSE HOXB2 SH3BGR UBE2E1 POLE3 GPN1 ATAD2 SIAH2 SPATS2 PPP1R9A SERP1 GARS1 PAK1IP1 TAGLN2 SLC25A12 EFR3A EIF5A PKIA SLN GSDME
CLEC4A ZBTB38 SPTSSA PLN NMT2 TIMM22 MS4A3 ZNF43 CAMP SPCS3 ZNF467 PSD3 IL2RB FXYD3 GNG10 FCER1A LCP1 MGAT4A NPM3 FBXL2 COX7A2L NXN SNRPB GLB1L2 MSRB2

Decreased expression (250):
GAPDH, ADIRF, POLG2, SPINK1, PLAAT3, RBM34, CXCL14, AKR1C3, SCGB2A2, LGALS4, FGB, GOLGA8H, CPT1A, AMDHD2, CTSA, RNF128, CEBPA, IFI27, CHEK2, AKR1B10, PCK1, CYP3A5, TM4SF1, SCGB1D2, PDZK1,
ALDH8A1, ADGRG6, RUNX3, MID1, BEX1, EFHD1, PAPSS2, CTBP2, MAST4, HOXC10, NDRG1, PODXL, GLA, MSN, EZR, BHMT2, PNN, OGT, ZBTB35, C4BPA, HIP1, FABP1, MET, VNN1, LASP1,
ALDOB, SWAP70, GSTA1, MGLL, PFKFB3, AQP1, FNDC3B, KRT14, MXI1, CXCL5, SPATA20, CD93, CLEC3B, HSPB8, RGS5, LSM5, FOSB, HOXC6, GALNT10, PTGER4, TTR, ALB, CLEC2B, SLC22A1, SPP1,
IGF1R, SULT1C2, GOLGA8A, ZNF395, TSPAN12, RASIP1, PSMD11, EDNRB, TKTL1, PCSK5, CBX1, SPRR2B, BHMT, AKR1C1, HNRNPA2B1, ADCY9, PAEP, PPFIA1, ST3GAL1, MT1H, DDX3X, MATN2, DPP4, CDKN1A, POP5,
APOLD1, ERG, PDGFD, RABGGTB, MICAL1, SUSD6, POLR3G, LPCAT1, RAB11FIP1, PLPP1, GLDC, HAL, SLC30A1, UGT2B4, KCNJ16, SPINK2, SLC39A6, FGA, KLC1, STK10, JMJD6, ADGRF5, FERMT1, TNK2, PKD1P1,
DAAM2, ATG3, DUSP7, CEACAM1, IGF2R, DDX21, MT1X, GBA1LP, ZDHHC6, PDK4, COL4A2, NADSYN1, PNISR, SLC3A1, GLOD4, HABP2, ARHGAP29, ACLY, LONP2, ASS1, AGTR1, POU5F1P3, F2RL1, SMAD6, HIP1R,
ARSL, CDIPT, CDH1, AOPEP, DOK4, CALML3, MTUS1, BAHCC1, IGFBP4, NPIPA1, DKFZP586I1420, ALPP, TTC39A, TBL1XR1, GBA3, LRRFIP1, PRODH, SIK1, APOM, VTN, KCNK5, HSPA1A, ASPA, SLIT1, CES1,
RAB29, CXADR, SEL1L3, CCN2, COMP, APOL1, AHCYL1, ACKR3, EMCN, MAFG, REX1BD, FYN, GAREM1, FBLN2, XIC, SH3BP4, DUSP5, IDE, PBX3, DPYS, LIMCH1, LRRC32, KIAA0930, TM4SF4, DDX5,
LAMP1, ARHGEF40, ITPRID2, TSPAN3, ACD, COXFA4L2, CARD10, ENAH, SERPINE2, KCNQ2, ALDH18A1, CRIP1, PPARG, RBM47, ABCC2, PGF, GAL3ST1, EGLN3, DPY19L1, LAMA5, TMEM176B, AEBP1, CDK5RAP3, NFKBIA, SEMA6A,
ATOSB, SERPINC1, MCAM, MCTP2, MCM2, NCOR2, ETV5, MTCL1, NEAT1, ARL14, PLSCR4, TAX1BP1, GNG11, ITIH1, FBP1, FNBP4, FGG, CALCA, SERPINA5, GPR137B, TNS3, BICD2, SYNPO, COL4A1, TP53I3

Gene set: RTEL1
regulator of telomere elongation helicase 1. This gene encodes a DNA helicase which functions in the stability, protection and elongation of telomeres and interacts with proteins in the shelterin complex known to protect telomeres during DNA replication. Mutations in this gene have been associated with dyskeratosis congenita and Hoyerall-Hreidarsson syndrome. Read-through transcription of this gene into the neighboring downstream gene, which encodes tumor necrosis factor receptor superfamily, member 6b, generates a non-coding transcript. Alternative splicing results in multiple transcript variants encoding different isoforms. [provided by RefSeq, Sep 2013] (NCBI Entrez Gene Database, 51750)
Link: https://ncbi.nlm.nih.gov/gene/51750
